Organism: Homo sapiens
Source: Enrichr library L1000 Kinase and GPCR Perturbations
Set type: genes differentially expressed after knockdown, knockout, mutation or overexpression of the named gene
Resource: https://clue.io/

Up-regulated or higher (300):
A4GNT, AAK1, ACTN2, ADCY9, ADRA1A, AIPL1, AKAP6, ALX3, ANKRD34C, ANKRD6, ANXA9, AP2S1, APIP, APOA2, AQP2, ARFGEF1, ARHGAP26, ARID5B, ARSF, ASCC1, ATP2A1, ATP2B3, ATXN8OS, B3GALT1, B3GALT5,
BIN3-IT1, BPHL, C22orf46P, CACNG2, CACNG5, CADM1, CAMK1G, CAPN3, CARD14, CASP10, CBLIF, CBY1, CCDC121, CCR6, CDK3, CELA3B, CELF3, CEP164, CEP290, CHN1, CHRNG, CIITA, CLCN4, CLDN14, CNTNAP3B,
CRHR1, CTIF, CTSE, CXCL6, CXXC4, DAXX, DIAPH2-AS1, DKK2, DLG4, DLGAP2, DMPK, DNAJC28, DSTYK, DUS2, ECEL1, EDN1, EFR3B, ELAC2, ELSPBP1, EPB41L5, EPHA5, ETAA1, FAAP24, FAM204A, FANCF,
FARP2, FHIP2B, FLJ11292, FLJ11710, FLJ20712, FSTL4, GAD2, GADD45A, GALT, GCNT4, GGA2, GIPR, GJA9, GNAO1, GOLGA6A, GPC1, GPR6, GPR75, GPR85, GRIN1, GRIN2B, GSTCD, GTPBP10, GYS2, H2AC8,
H2BC13, H2BC15, HACL2, HAUS6, HBBP1, HCN4, HCRTR2, HECW1, HPS6, HRH2, HTR3A, IFNW1, IGFBP2, IL23A, ING4, INHA, INSIG1, INSL3, INTS14, INTS15, IQSEC3, ISG20, ITFG2, ITGB6, KCNA1,
KCNK2, KCNV2, KLHL1, KLHL24, KLHL35, KMT2A, KNL1, KNOP1, KRT24, LARP7, LCN1, LCOR, LGALS8, LINC02249, LMTK1, LOC100130331, LOC100294145, LOC100506571, LOC441601, LOC729164, LPIN1, LRCH1, LRIF1, LTB4R2, MAGEB4,
MAGIX, MAML3, MAP3K13, MATN1, MC3R, MED22, MGC4859, MIER2, MINK1, MIP, MLLT10, MOGAT2, MRPL19, MRPL20, MRPL4, MRTFA, MTMR10, MTRF1, MYCNOS, MYH1, MYO7B, MYOM2, N4BP2L1, NDUFAF5, NIPAL3,
NIT2, NOD1, NPFF, NPFFR1, NPY6RP, OCLN, OLFM1, OPRK1, OR11A1, OR3A3, OR7A10, OR7E24, P4HB, PAFAH2, PAK5, PAM16, PATJ, PAX5, PAX8, PCDHGA8, PDC, PDCD6, PDE1B, PDE6H, PDPK1,
PDX1, PDZD7, PFDN2, PIN4, PITX3, PKD1L1-AS1, PPFIA3, PPP4R2, PPWD1, PREX2, PRKAA2, PSCA, PSG11, RAD52, RAPGEF3, RARB, RARS2, RAVER2, RAX, RECQL5, REPS1, RNF208, RNH1, RNPEPL1, RNPS1,
ROBO4, ROCK2, RP2, RPL10L, RPL18, RPL7, RPS14, RPS16, RPS3A, SCN2B, SEMA7A, SIK2, SIRT5, SLC19A4P, SLC25A10, SLC25A16, SLC25A30, SLC2A4, SLC30A4, SLC67A1-AS, SLCO1A2, SLTM, SMC3, SMIM2, SNORA21,
SNX2, SOCS1, SOCS7, SP3P, SPACA1, SSTR2, STK25, SUGP1, SUSD4, SYF2, SYN3, SYT12, TASP1, TBX6, TCAP, THPO, TNFRSF14, TRA2A, TRAPPC11, TRMO, TRMT44, TRPC4, TRPV5, TSPAN2, TSPYL5,
TTC23, TTLL5, UBA5, UBC, UNC45A, USP2, USP27X, USP3, UTF1, VNN1, VPS13D, VPS53, YIPF4, ZBTB48, ZC3H7B, ZFAND6, ZNF140, ZNF277, ZNF287, ZNF480, ZNF518A, ZNF696, ZNF701, ZNF76, ZNF80

Down-regulated or lower (300):
ABI2, ACHE, ACSBG2, ACTL7A, ADCYAP1R1, ADGRF1, AGTR1, AIFM1, AIRE, AK1, AKAP10, AKR7A2, ALDOA, ALG8, ANKMY1, ANP32E, ARF1, ARHGAP11A, ARR3, ASIC1, ASNSD1, ATP13A2, BARX2, BBS7, BIRC5,
BMPR1B, BRAP, C1R, CALU, CANX, CATSPERZ, CCDC198, CCDC30, CCDC33, CCDC86, CCIN, CCNB1, CD302, CDC20, CDC25A, CDK2, CDKAL1, CDKL2, CDKN2D, CDX4, CEBPA, CENPI, CEP72, CEP97, CFAP43,
CFAP70, CHEK1, CHST3, CNBP, COG5, COMMD4, COPB2, COPS6, CRYGC, CTDSPL, CTLA4, DAG1, DBN1, DCAKD, DCTN5, DCUN1D4, DGKE, DHRS7, DICER1, DNAI7, DNAJC11, DOP1B, DPF2, DTX2P1-UPK3BP1-PMS2P11, DUSP3,
EGFR, ELP5, EMC1, ENTPD2, ERI3, ETFB, FAM186A, FBP2, FIRRM, FIS1, FKBP6, FKRP, FRS3, G3BP2, GABRG3, GART, GET3, GFRA3, GLE1, GLRA2, GNGT1, GPR153, GRK1, GRK2, GRM7,
GRN, GYPE, H3-3B, HCRT, HCRTR1, HEATR1, HLA-DOA, HLCS, HMGCS1, HSPA12A, ICMT, IFNA2, IKZF3, IL13, IMPG2, IPO4, IRS4, ITGB5, KAT6A, KCNJ14, KDM4B, KDSR, KIF2C, KPNA5, KPNB1,
KRT10, KRT19, KRT35, KRT37, KRT84, LGALS14, LGMN, LOC100127972, LORICRIN, LRFN4, LRP10, LY6G6E, LYN, MATN4, MBOAT7, MBTPS2, METTL16, MKRN7P, MLEC, MRPL39, MRPS16, MRPS18C, MRPS7, MSL3, MTSS2,
MYH13, NDUFA2, NDUFB1, NF2, NFE2L1, NFX1, NFYA, NIN, NIPSNAP1, NOS3, NPEPL1, NPY2R, NSD2, NUP62, NUP85, NXPE3, NXT1, ODF1, OPCML, OR1F2P, OR2F1, ORAI2, OSM, OXA1L, OXT,
PAIP1, PAPOLB, PARP1, PARP2, PBOV1, PCDHB1, PCYT1A, PDCD2, PDK1, PDLIM2, PELO, PGRMC1, PHF2, PHF7, PHTF2, PIGR, PIN1, PLK4, PNMA8A, POLA1, PPA2, PPP2R5B, PRDM9, PRKACG, PRM1,
PRPS1, PSMB2, PSME3IP1, PSTPIP1, PTCH2, PUS7, QSER1, RAB2A, RAC2, RAE1, RALB, RAP2B, RASSF8, RBBP4, RCOR1, RDH8, RHOBTB2, RHOT1, RIPK1, RITA1, RPL21, RPL30, RPL3L, RPL9, RPLP0,
RPS19, RPS3, RPS6, RRP1B, RS1, RUNX1, RUVBL2, RXRB, S100A6, SAA3P, SEC14L4, SEC22A, SERF2, SGCB, SKIC3, SLC12A4, SLC1A5, SLC30A1, SLC30A5, SLC35H1, SLC6A13, SLC75A1, SMYD5, SNTB2, SNX24,
SP2, SRM, STAMBPL1, SUCLG2, SUMO3, SUPT5H, SYNRG, TACO1, TACR3, TAF6, TBX10, TCP10L3, TCP11, THYN1, TIGD6, TMCO1, TMEM156, TMEM164, TMOD2, TNFSF9, TNK2, TNNC1, TNS4, TRBV10-2, TSPAN4,
TSSK1B, TUBA8, TUBGCP5, TWF1, TYMS, UBE2D2, UCP3, UNC119B, UPK3A, USP32, USP49, VAV2, VCPIP1, WASHC4, WDR4, WWP2, XPO1, YIF1B, ZMPSTE24, ZNF207, ZNF24, ZNF410, ZNF426, ZNF443, ZSCAN5A

Gene list: CHEK1 knockdown 96h PC3
